Organism: Homo sapiens
Source: Harmonizome dataset LINCS L1000 CMAP Signatures of Differentially Expressed Genes for Small Molecules
Set type: small molecule perturbation
Association: gene-small molecule associations by differential expression of gene following small molecule perturbation
Measurement: gene expression by L1000 assay

Increased expression (46):
- POSTN (periostin)
- GALNT12 (polypeptide N-acetylgalactosaminyltransferase 12)
- MT1F (metallothionein 1F)
- IGFBP5 (insulin like growth factor binding protein 5)
- BMP7 (bone morphogenetic protein 7)
- ALDH1A2 (aldehyde dehydrogenase 1 family member A2)
- DCN (decorin)
- ASPN (asporin)
- PCSK1N (proprotein convertase subtilisin/kexin type 1 inhibitor)
- ANXA1 (annexin A1)
- RGS2 (regulator of G protein signaling 2)
- TSC22D3 (TSC22 domain family member 3)
- PSAT1 (phosphoserine aminotransferase 1)
- UCHL1 (ubiquitin C-terminal hydrolase L1)
- RARRES1 (retinoic acid receptor responder 1)
- DDIT4 (DNA damage inducible transcript 4)
- CPVL (carboxypeptidase vitellogenic like)
- VCAN (versican)
- HOXA5 (homeobox A5)
- PECAM1 (platelet and endothelial cell adhesion molecule 1)
- EFHD1 (EF-hand domain family member D1)
- PHGDH (phosphoglycerate dehydrogenase)
- XBP1 (X-box binding protein 1)
- UCP2 (uncoupling protein 2)
- COL3A1 (collagen type III alpha 1 chain)
- PROM1 (prominin 1)
- ENPP1 (ectonucleotide pyrophosphatase/phosphodiesterase 1)
- CHAC1 (ChaC glutathione specific gamma-glutamylcyclotransferase 1)
- LXN (latexin)
- KRT19 (keratin 19)
- CD93 (CD93 molecule)
- DUSP1 (dual specificity phosphatase 1)
- TUBB6 (tubulin beta 6 class V)
- CXCL12 (C-X-C motif chemokine ligand 12)
- COL6A3 (collagen type VI alpha 3 chain)
- KLF4 (KLF transcription factor 4)
- SPRED2 (sprouty related EVH1 domain containing 2)
- TSPYL5 (TSPY like 5)
- TXNIP (thioredoxin interacting protein)
- CCNG2 (cyclin G2)
- MT1M (metallothionein 1M)
- 1060P11.3
- KRT15 (keratin 15)
- ADGRG2 (adhesion G protein-coupled receptor G2)
- COL15A1 (collagen type XV alpha 1 chain)
- HERPUD1 (homocysteine inducible ER protein with ubiquitin like domain 1)

Decreased expression (11):
- C1orf116 (chromosome 1 open reading frame 116)
- C3 (complement C3)
- C4BPA (complement component 4 binding protein alpha)
- CHI3L1 (chitinase 3 like 1)
- EGR3 (early growth response 3)
- FEZ1 (fasciculation and elongation protein zeta 1)
- HMGA2 (high mobility group AT-hook 2)
- ID3 (inhibitor of DNA binding 3)
- JMJD6 (jumonji domain containing 6, arginine demethylase and lysine hydroxylase)
- KRT17 (keratin 17)
- LRIG1 (leucine rich repeats and immunoglobulin like domains 1)

Set: BRD-U51024685_HG-6-64-01_MCF10A_3_h_1.11_um
